# heregulin GSE57547 mcf7:183

Organism: Homo sapiens
Source: Enrichr library MCF7 Perturbations from GEO
Set type: genes differentially expressed in MCF7 cells after a perturbation
Resource: http://www.ncbi.nlm.nih.gov/geo/

Up-regulated or higher (202):
ACTB, ACTG1, ACTN1, ACTN4, AQP3, ARC, AREG, ASS1, ATP1B1, AVPI1, BAG3, BAG6, BASP1, BCAS2, BHLHE40, BZW1, BZW2, CALM2, CBX4, CCN1, CCN2, CCNL1, CCNL2, CCT2, CD55,
CEBPB, CFL1, CKS2, CLK2, CSRNP1, CXCR4, DCAF6, DDIT3, DDX21, DDX5, DHX15, DKK1, DNAJB1, DNTTIP2, DUSP1, DUSP2, DUSP4, DUSP5, EDN1, EEF1A1, EEF1A1P9, EEF2, EGR1, EGR2, EGR3,
EGR4, EIF1, EIF4A1, EIF5, EPHA2, EPPK1, ERRFI1, EZR, F2RL1, FHOD1, FLNA, FOS, FOSB, FOSL1, FOXA1, GADD45A, GDF15, GEM, GNAS, GPHRA, GPRC5A, H3-3B, HES1, HNRNPA1P10, HNRNPA3,
HNRNPAB, HNRNPL, HOMER1, HSPA5, HSPB1, ID1, ID3, IER2, IER3, IER5, IER5L, IFRD1, IRF3, ISG15, ISG20, JUN, JUNB, KDM3A, KDM6B, KLF10, KLF4, KLF6, KRT18, KRT80, LGALS3,
LOC100506847, LOC100507507, LOC399491, LONRF2, LYPD3, MAFF, MAFK, MAPK6, MCL1, MIR21, MIR22HG, MLPH, MROH6, MT-ATP6, MT-CO1, MT-CO2, MT-ND2, MT-ND3, MT-ND4, MYADM, MYC, NAB2, NCOA7, NEDD9, NME1,
NME1-NME2, NOP58, NPIPB5, NR4A1, NR4A2, NR4A3, PABPC4, PALLD, PHLDA2, PIM3, PITPNB, PKD1P1, PLP2, PMEPA1, PPP1R15B, PTPRO, RASD1, RHOB, RIPOR3, RND3, RNF139, RPL23A, RPL30, RPL34, RPL37A,
RPL39, RPL41, RPLP0, RPS11, RPS18, RPS24, RPS27, RPS4X, S100A10, SEMA3B, SERTAD1, SERTAD3, SFN, SIK1, SLC20A1, SLC38A2, SLCO4A1, SMIM15, SPATA2L, SRRT, SRSF5, SULF2, SYTL2, TACSTD2, TAF7,
TFF1, TIPARP, TMEM88, TNFRSF12A, TOB1, TPM1, TPT1, TRA2B, TRIB1, TSPYL2, TUBA1A, TUBA1B, TUBA1C, TUBB4B, TUBB6, TUFT1, UBC, VCL, VMP1, WDR1, WEE1, YWHAG, YWHAZ, ZFAND5, ZFP36,
ZNF331, ZYX

Down-regulated or lower (398):
NEDD8, RPL8, EIF3G, MRFAP1, WDR83OS, SNX3, SNRPF, LYPLA1, MAL2, AKR7A2, GFUS, KHDC4, ATP5PB, SNRPD2, OAZ1, LOC100272216, TOMM7, H2BC12, ZWINT, VOPP1, SUPT4H1, LRP11, SRSF9, STUB1, ATRAID,
LDHA, EEF1B2, VAMP8, RPL10A, CEP15, H2BC8, CSNK2B, THOC7, GRN, STARD10, UBA52, SLC35E2B, EDF1, SLC2A10, CHCHD1, PARK7, FTH1, SRP9, PSME2, MYL6, FBL, DYNC2I2, EEF1A2, KLHDC2, PSMB5,
ERP29, S100A6, NAGK, GPI, NOP10, H2BC9, STX16, BANF1, MIF, NDUFS3, NICOL1, MRPS24, ZNF217, AP2S1, AMIGO2, H2AJ, PRDX2, ECHS1, ISCU, UQCRQ, TSPAN13, H2BC21, ERH, ATP6V0B, TRMT112,
ARPC1B, TSTD1, RPL7, C12orf57, RPS6KB1, TOMM6, RPS9, TALDO1, RPL36A, SLC25A6, MRPS21, PTTG1, CHMP2A, PSMB3, BACC1, COX6B1, BSG, PFDN5, ITM2B, TCEAL3, H1-10, EVL, MRPL36, FAM217B, YPEL3,
NDUFS2, IGFBP4, VPS28, POP7, RPS7, APEX1, ATP6V1F, PSMC1, TXN, PSME1, TMEM64, RPLP0P6, NDUFB11, MTCH1, ISOC1, PRR11, COX5A, SUMO3, EBPL, NSUN5P2, NFKBIA, PRMT6, EFHD1, RPS5, SRSF11,
NHP2, DSTN, MRPL53, SAPCD2, CST3, RPN2, ATP5PF, MZT2B, GNB2, GNG10, RTRAF, DDOST, SNHG19, RPL5, RPL36, CYB561, PHPT1, GSTM3, RPL18, CXXC5, BRI3, CLIC1, MZT2A, OST4, PGAM1,
PSMD4, TIMP1, PFN2, NOTCH2NLA, RPL11, HSPA8, RPL9, ATP5MC2, PRDX5, GGCT, RPA3, TOP2B, FIBP, RPL35A, BCAS3, TUBB, PSMA4, MDH2, SYNGR2, ZDHHC20, PCLAF, CSDE1, AMZ2, TBCA, NPDC1,
TMEM258, DCTPP1, TPBG, ATP5MJ, KPNA2, ATP6V0D1, LDOC1, NQO1, PPP1CA, VKORC1, PFN1, NSMCE1, ATP5MC3, PRDX1, TPI1, SSR4, H2AZ1, RPL22, CLDN3, XBP1, RPL17, UQCRC1, ATIC, PHB2, MRPS33,
G6PD, TMEM14B, CDK4, AHSA1, BOD1, RAB25, RPS26, RPL7A, HILPDA, SNRPA, CDIPT, DAP3, NDUFA12, ANP32B, ATOX1, RPL36AL, LOC100507625, SYTL1, SF3B6, JTB, PSMD8, HMGN1, RCC2, NDUFA13, RAP1B,
SHISA5, DAD1, NBPF9, NDUFB4, GPX4, COX8A, CCT3, EIF4H, GTF2IP1, SPINT2, TMA7, HSD17B10, LSM3, HK1, BLVRB, IDH2, RNASEK, PSMB4, IFITM2, IRAK1, ARPC1A, SMARCD2, RPS19, CRABP2, DDIT4,
BEX3, SNHG8, ATP5MF, RPS29, SRP14, RPS25, HSPA1B, FDFT1, DSP, SF3B5, LGALS1, ATP5MG, PRR13, PEBP1, TFF3, MAF1, LSM7, NACA4P, MT1HL1, NDUFB5, RPS14P3, CCT7, CALM1, HIGD2A, RPS13,
CCNI, TPD52L1, FBP1, RPS3A, H2AZ2, HSBP1, SOD1, BRI3BP, SDHA, DCTN3, H4C3, RPS28, SNHG6, NDUFB1, PSMA7, ATP5PD, RPL18AP3, CHCHD2, RPN1, H2AC6, CKS1B, FTL, UXT, MAGED1, TST,
FTH1P5, CBX1, NIT2, RPS16, UBE2S, EOLA2, CLIC3, PRDX6, DSCR8, FIS1, RPL26L1, PPA1, CD81, APRT, NDUFB9, F8A1, EIF3E, CYC1, UQCRH, HSPE1, CDC25B, NAA38, XPO1, PRPF8, MCM2,
CDT1, RPL23, CRIP2, LINC01003, ELOB, LAMTOR5, TAX1BP3, NHERF1, CLN3, TIMCC, MYO5C, FXYD3, PKM, TATDN1, SERF2, LOC645722, HAX1, ATP5F1B, RPL28, BOLA2, NBPF15, RPL27, YWHAQ, RPL19, UFD1,
SLIRP, AUP1, ATP5ME, RNASET2, COX7C, PPP1CC, POLR2G, TXNIP, RPL6, RPS8, MICU2, HINT1, GLO1, NDUFS6, DCPH1, SCAND1, GABARAP, S100P, COX5B, AARS1, UQCRFS1, PSMB6, AP2M1, TRIM28, NDUFA1,
TCEAL4, DCXR, COX6C, SNRPG, MSMB, SAC3D1, NSUN5, VPS51, SEM1, ETFA, H2AC19, SMIM26, AGR3, NBPF14, RPS3, CHMP1A, DPM1, RPL29, ITGAE, PSMA6, SUMO2, EIF2B1, UQCR10

Study: GSE57547
